# LJP009 HEPG2 24H-regorafenib-0.12

Organism: Homo sapiens
Source: Enrichr library LINCS L1000 Chem Pert
Set type: genes differentially expressed after treatment with a drug or compound
Resource: https://clue.io/

Up-regulated or higher (39):
- ADH1B (alcohol dehydrogenase 1B (class I), beta polypeptide)
- ARHGEF12 (Rho guanine nucleotide exchange factor 12)
- BASP1 (brain abundant membrane attached signal protein 1)
- CBR1 (carbonyl reductase 1)
- CES1 (carboxylesterase 1)
- CLU (clusterin)
- COX7B (cytochrome c oxidase subunit 7B)
- CRELD2 (CRELD disulfide isomerase 2)
- DDX3Y (DEAD-box helicase 3 Y-linked)
- EFNB2 (ephrin B2)
- FGG (fibrinogen gamma chain)
- FOLR1 (folate receptor alpha)
- GARRE1 (granule associated Rac and RHOG effector 1)
- GFOD1 (Gfo/Idh/MocA-like oxidoreductase domain containing 1)
- ID1 (inhibitor of DNA binding 1)
- IDI1 (isopentenyl-diphosphate delta isomerase 1)
- IFIT1 (interferon induced protein with tetratricopeptide repeats 1)
- IL6ST (interleukin 6 cytokine family signal transducer)
- LAPTM4B (lysosomal protein transmembrane 4 beta)
- LGR5 (leucine rich repeat containing G protein-coupled receptor 5)
- MMP1 (matrix metallopeptidase 1)
- MRPS16 (mitochondrial ribosomal protein S16)
- NEFL (neurofilament light chain)
- NIBAN1 (niban apoptosis regulator 1)
- NME4 (NME/NM23 nucleoside diphosphate kinase 4)
- NPY (neuropeptide Y)
- OAT (ornithine aminotransferase)
- PLP1 (proteolipid protein 1)
- PRUNE2 (prune homolog 2 with BCH domain)
- PTGS1 (prostaglandin-endoperoxide synthase 1)
- PTP4A1 (protein tyrosine phosphatase 4A1)
- QDPR (quinoid dihydropteridine reductase)
- QKI (QKI, KH domain containing RNA binding)
- RAB4A (RAB4A, member RAS oncogene family)
- RGS1 (regulator of G protein signaling 1)
- SLC7A11 (solute carrier family 7 member 11)
- TSPAN8 (tetraspanin 8)
- TSPYL5 (TSPY like 5)
- UCHL1 (ubiquitin C-terminal hydrolase L1)

Down-regulated or lower (36):
- CEACAM1 (CEA cell adhesion molecule 1)
- HTRA1 (HtrA serine peptidase 1)
- SERPINE2 (serpin family E member 2)
- AZGP1 (alpha-2-glycoprotein 1, zinc-binding)
- KRT23 (keratin 23)
- SERPINB1 (serpin family B member 1)
- IER3 (immediate early response 3)
- MMP2 (matrix metallopeptidase 2)
- KIT (KIT proto-oncogene, receptor tyrosine kinase)
- STAR (steroidogenic acute regulatory protein)
- CCN1 (cellular communication network factor 1)
- DLK1 (delta like non-canonical Notch ligand 1)
- ALDH1A3 (aldehyde dehydrogenase 1 family member A3)
- SCGB1D2 (secretoglobin family 1D member 2)
- SLC38A1 (solute carrier family 38 member 1)
- PAWR (pro-apoptotic WT1 regulator)
- PLAAT3 (phospholipase A and acyltransferase 3)
- ANXA1 (annexin A1)
- KRT15 (keratin 15)
- SLC4A2 (solute carrier family 4 member 2)
- COL6A3 (collagen type VI alpha 3 chain)
- CD24 (CD24 molecule)
- KRT17 (keratin 17)
- KRT14 (keratin 14)
- MYOF (myoferlin)
- THBS1 (thrombospondin 1)
- MTA1 (metastasis associated 1)
- SNAI2 (snail family transcriptional repressor 2)
- OSBPL10 (oxysterol binding protein like 10)
- SCGB2A2 (secretoglobin family 2A member 2)
- POLG2 (DNA polymerase gamma 2, accessory subunit)
- IFITM1 (interferon induced transmembrane protein 1)
- SFRP4 (secreted frizzled related protein 4)
- EMP1 (epithelial membrane protein 1)
- IGF1 (insulin like growth factor 1)
- CXCR4 (C-X-C motif chemokine receptor 4)
